LIMK2 knockdown 96h HCC515
Homo sapiens, Enrichr library L1000 Kinase and GPCR Perturbations

Set type: genes differentially expressed after knockdown, knockout, mutation or overexpression of the named gene
Resource: https://clue.io/

Up-regulated or higher (300):
AANAT, ABCD1, ABCD4, ACOXL, ACTR8, ADAM3A, ADGB, ADRB1, AKAP6, AMELX, AQR, ARFGEF2, ARHGAP28, ARHGEF38, ARNT2, ASB4, ASIC2, ASIC3, ASIP, ATG3, ATP1B4, ATP2B3, ATXN3L, ATXN7L1, AVPR1A,
B3GALT5, BBS9, BMP10, BMP8B, BUB1B, C5AR2, CABP2, CACNA1F, CACNA1G, CACNG2, CACNG5, CADPS, CARD10, CATR1, CCAR2, CCDC144A, CCDC33, CCDC70, CCDC82, CCT8L2, CDKL5, CDY1, CEP104, CEP250, CFAP410,
CFAP43, CHRNA4, CHRNB1, CHRNB3, CLSPN, CNTLN, CRACDL, CRYBA1, CRYGA, CSN2, CT62, CTAGE11P, DBT, DCAF4, DDO, DELEC1, DIPK2B, DKFZP434C153, DLGAP1, DNAJC28, DNM1, DOCK9, DOP1A, DRD3, DSTYK,
DUSP21, EFNA2, ELAC1, ELF4, ELOA2, EPB41L4A, EPHA1, EPHA5, ERC2-IT1, ETV3, EXOC7, EXOSC1, FAABTP, FAM174B, FAM182B, FBXW10B, FETUB, FGF8, FKBP14, FKRP, FLJ13224, FLJ42627, FOXB1, FOXD3, FOXN3-AS2,
FRK, FSCN2, GABRR1, GAD2, GADD45A, GAPDH, GAS8-AS1, GCNT2, GCNT4, GEMIN8, GJA9, GLRA1, GNAO1, GOLGA2, GOLGA8G, GP6, GPR135, GPR25, GPR32, GPR39, GRIK4, GRIN2B, GRIN2D, GRK4, GTPBP1,
GUCY1A2, H2BC11, H3C11, H4C13, H4C6, H4C7, HDAC6, HES2, HEXA-AS1, HMGCR, HNF4G, HOXD12, HTR4, HTR7P1, IGF2BP2, IL2, INVS, IQCE, IRGC, KCNA1, KCNC2, KCNE1, KCNH1, KCNJ9, KIAA1654,
KIT, KRT18, LAMA1, LAMB4, LFNG, LINC00474, LINC02249, LLPH, LOC100507164, LOC145678, LOC51145, LOC57399, LONRF3, LRIT1, LRRC3, MAP2K5, MC2R, MEGF8, MIA2, MINDY2, MIP, MLNR, MMP20, MOGAT2, MROH9,
MTMR8, MUSK, MYEF2, MYO7B, NAG18, NAGLU, NBR2, NEK1, NF1, NFRKB, NGDN, NIN, NOX3, NPBWR2, NR2E3, NTN3, OR2J2, OR3A2, OTOF, P2RX2, P2RX3, PAPOLG, PAX3, PCDHGB6, PLA2G2F,
PLA2G4A, PLD1, PLEKHG3, PLEKHH3, PLP2, PLXNB1, PMS2P2, POFUT2, PPARA, PPP1R2C, PPP2R5A, PRDM11, PRMT2, PRO2964, QPCTL, RAB3GAP2, RAB40AL, RAB9BP1, RASSF9, RBM12B-AS1, RBMXL2, RBMY2FP, RECQL5, REPS1, RIMS1,
RNF40, ROS1, RPL19, RPL30, RPS12, RPS24, RREB1, RS1, S100G, SAFB, SARDH, SCAPER, SCN5A, SEC14L3, SELL, SEMA3F, SEMA4G, SHANK1, SLC24A1, SLC25A42, SLC38A12, SLC5A4, SMAD5-AS1, SMARCA4, SMG7-AS1,
SMIM2, SNTG2, SNX29P2, SOX30, SPACA1, SPAM1, SPATA31C2, SPTLC2, SSX7, ST3GAL2, SYNJ1, TBX1, TECTA, TEF, TEX41, TLL2, TMEM143, TMEM94, TNNI3K, TNP2, TP53AIP1, TP53BP2, TPT1, TRBV10-2, TRPM1,
TSGA10, TTC21B, TTC22, TTC23, TTTY2, TUBGCP4, TUBGCP5, USP29, USP49, VENTXP1, VHL, VPS16, VPS50, WNT6, XCR1, XRCC6, XYLB, ZBTB48, ZKSCAN5, ZNF33B, ZNF442, ZNF460, ZNF749, ZNF771, ZPR1P1

Down-regulated or lower (300):
RFPL2, GCFC2, NPTX2, LILRB5, ATP1B1, COX10, PFKFB2, LMAN1L, PRUNE1, ATMIN, HSD17B3, ZNF79, MYLK, RXRB, RTEL1, TADA3, NPDC1, WDR4, ZMYND11, INO80D, TADA2A, DDX28, KIR2DL4, AAMP, FSTL4,
VPS33A, COLQ, ZNF76, RPL7, IKZF4, KXD1, ABCA2, VPS4A, GPATCH4, BIRC5, TOMM40, HIF1AN, MTNR1B, SUV39H2, ARSF, ZNF528, HABP4, CFAP74, HACD3, DCLRE1B, MASP2, GPR45, ZNF174, ARHGAP10, LOC100287483,
DGKE, PPP1CB, HLA-DOA, DHRS12, KIR2DS5, ACRV1, DCAF17, PHF2, KIR2DS1, SLC39A1, CFAP70, WDCP, ZSWIM1, KRTAP5-8, MDFI, PRKACG, CENPA, NSFL1C, CDCA8, GAL3ST4, RBCK1, TTI2, ZNF675, FBXL5, LOC100134713,
RDH8, RIN3, SETMAR, OTULINL, RBP3, KRT37, LOC100131510, PLEKHA5, SPN, NPEPL1, DIO2, OR52A1, ASTE1, TRADD, ZNF280B, MAPK8IP1, DHX58, HAND2, H2AX, DAZAP1, MGAT5, MTMR14, PIMREG, CSRP1, SLC12A4,
KCTD13, TLX1, DDAH1, CCDC30, METTL5, GPRIN2, C3, SLC66A3, NCLN, PART1, GIPR, MAPKAPK3, RPS16, ZNF208, CLN6, RABIF, ZCWPW1, RAB40C, LENEP, CMKLR1, NOX5, BNIP3, SELPLG, DNAJB5, ASCL3,
UPK3A, APBA3, VPS13A, NFYA, OR10H1, KLF12, TEC, CENPT, EPM2A, IRS4, IDUA, ARNT, HNRNPUL1, ACBD4, LSM14B, CENPO, RPL27, NKX3-1, ISOC2, HLA-DRB6, GPR31, ING4, SSNA1, VWA7, H3-4,
KSR1, ZFR2, B3GAT1, FBXL14, RPS6, FGD2, TBCD, EEF2KMT, LOC730227, TRMT61A, GLRX, ZIC4, ZNF574, SSX1, ABCG4, TMCO1, GDAP2, ZSCAN2, SSX3, PEX16, ATG10, CYP3A4, RAN, PSD4, MAP7D3,
STK38, RORB, SMARCC1, TEDAR, ZBTB14, ALOXE3, INCENP, KHK, NEU2, DRAP1, MRPS18C, TAS2R7, FUZ, ZNF180, FAM20B, RBBP9, B4GALNT1, RPL9, MPPED1, KIFC1, MRM1, ZBTB39, NUP188, MED13, TNFRSF21,
CES1P1, VARS1, FGF21, OR6A2, HERC3, FAM66D, YY2, KCNH4, FAH, POP4, CHRNE, COL19A1, OR1F1, QTMAN, RAB28, PCSK6, LDHC, CD300A, TMSB4Y, BRCA2, CPVL, RNF2, PLCB2, CCIN, HYDIN,
C1QL1, FRMD1, MIIP, KIF25, KCNAB3, PIK3R5, PRR34, ADAMTSL4, GP9, PROZ, APRT, GOSR2, SLC2A8, BRD7P3, BTRC, PHLDB1, ALLC, CLCN1, GPR50, ABI2, AOC4P, SIPA1L3, PHF8, PSMC2, TLR6,
AMACR, PLAAT2, MAGOH2P, MS4A5, TOP3A, KCNC3, GPS2, MTMR10, CRYBB2P1, TUB, TSPY1, RPS4X, MYOC, KRT84, NT5M, TTC39A, RPS17, TBX5, ATF6B, MNX1, CNTN2, TRGV5, CADM4, EFR3B, TEX13B,
MYL5, KIR2DL5A, TBXT, LRAT, ELK4, ARHGEF15, RPL15, GAST, PFDN6, GPSM3, SIGLEC1, SURF2, AKAP11, MRPL24, DHODH, DRD2, ZCCHC4, LOC100272228, POLR1G, NOS1, GNAS, TMEM209, PFKFB4, GNRH1, PRSS53
